acetylsalicylic acid
Homo sapiens, DSigDB

Evidence: expression signature from Connectivity Map microarrays

Down in MCF7 cells (1):
ZBTB10
